Gene list: MLN-0128
Species: Homo sapiens
Database: Enrichr library LINCS L1000 Chem Pert Consensus Sigs
Set type: genes differentially expressed after treatment with a drug or compound
Resource: https://maayanlab.cloud/sigcom-lincs/#/Download

Up-regulated or higher (240):
TGIF1, RMND1, CEP57, MYC, DEPP1, RSL1D1, TFPI2, THG1L, EIF3G, MAP2K5, CCNB1IP1, FHL2, PCBP2, CTSF, PCMTD2, TGM2, GATAD1, EGR1, GUSB, DPH5, SPRY4, AKAP9, APEX1, PABPC4, UBXN1,
ITGA3, RPL14, CIRBP, OXA1L, EIF3L, UTP14A, ESD, BHLHE41, ZFAND1, APOD, ERBB2, SPSB3, LRPPRC, EFEMP1, LGALS3, FBXW4, IGBP1, SLC35E2B, ITGB3, RBMX, PROM1, RPL10A, WDR45, LAMA4, AMDHD2,
PIGP, POLD4, RPS9, ITPR3, PLPP2, PABPC3, ALG13, TSC22D1, ANXA4, RPL36, GCC2, IRS1, CRISP3, ABCC3, EIF3E, SLC25A6, CDK19, EIF3D, CUTA, HSD17B2, TSPAN4, AMOTL2, TFPI, PLSCR4, NPIPB3,
PGLS, F2RL1, EIF2S3, HEXA, ABCA1, ZNF33B, PCM1, NRIP1, SPRY2, CST1, WSB1, DUSP4, SPATA20, HSD17B11, ADIRF, SUPT3H, NAP1L1, MLPH, PLCB4, NPM1, TP53, NBR1, DKK1, EIF4B, DEPTOR,
BTF3, GPX4, EIF3A, ASAH1, NOP53, SMAD3, IRS2, SPRY1, TIMM9, DAAM1, ZNF277, SH3YL1, CEP68, HAUS4, HMGA1, RNMT, MTA1, IGF1R, CAMK2N1, LCMT1, LTA4H, OGT, SYF2, PHF3, TPP1,
GALC, DALRD3, VAT1, LTBP3, DMAC2L, MYOF, PILRB, EPS8, C2CD5, ATP5MC2, PSIP1, EIF4A2, FAXDC2, DUSP6, TSC2, CDK5RAP3, CCN1, VPS51, TCF25, MGLL, ALDH1A3, ZNF83, IMPDH2, LXN, SLC16A6,
PMPCB, NSA2, ETHE1, EEF2, DMD, HIGD2A, SLC75A1, NT5E, HBP1, IPO7, WDR13, FXR1, PHB2, NPDC1, HNRNPA1, MTMR11, ITGA6, PRKCSH, CD55, CDK7, MRPS2, LAMC2, MZT2A, SULT1C2, SCCPDH,
ITGB4, VWF, SRPX, MACF1, CD200, MET, R3HDM2, TRIP6, GOLGA8A, DHRS3, KCNN4, TOMM20, ITGB5, ATP9A, CCN2, GRN, GAB2, GYPC, TTC17, RETREG2, SOX9, IGF2R, CHI3L1, NPIPA1, VWA8,
PLEKHA5, DGLUCY, TRIB2, EIF3F, TGFB1I1, DUSP5, RND3, EMP1, SPOCK1, SYT17, EGR3, CSNK2A2, CSGALNACT1, TNS3, MNT, HEBP1, ATG14, AMIGO2, EIF2D, DCLK1, TRIB1, CTSA, DST, CAMLG, PTCH1,
SQSTM1, ANXA1, LETMD1, TM4SF1, ADGRG6, HMGA2, CCNG2, MAFF, RGS10, NT5C2, RPL26, MGAT4B, VPS41, EIF3H, AHNAK2

Down-regulated or lower (243):
AACS, ABAT, ABCB6, ACACA, ACAT2, ACLY, ACSL1, ACSL3, ADI1, AK4, ALB, ALDOA, ALDOC, AMMECR1, ANXA6, APOO, AQP3, ARF3, ARG2, ARL3, ASNS, ATF3, ATG4A, ATP1B3, ATP5MF,
AURKA, BAG2, BIRC5, BLNK, BNIP3, CASP7, CCL20, CCNE1, CDC25A, CDC6, CDH1, CDKN1A, CEBPG, CENPX, CETN2, CHORDC1, CKB, CKS2, CNN3, COX7B, COXFA4L2, CPE, CSRP2, CSTA, CTSC,
CXCL10, CYB5A, CYCS, CYP4B1, CYP51A1, DACH1, DBI, DCXR, DDIT4, DEF8, DHCR24, DHCR7, DNAJA1, DSE, EAF2, EBP, EED, EIF4EBP1, ELOVL6, ERG28, FADS1, FADS2, FAM162A, FASN, FDFT1,
FDPS, FEN1, FGFBP1, FGL2, FKBP14, FOLR1, GBP1, GCH1, GCLM, GGH, GINS1, GINS2, GLIPR1, GSTA1, GSTA4, GTF2A2, HAT1, HGD, HIGD1A, HILPDA, HMGCR, HMGCS1, HMOX1, HSD17B7, HSPA14,
HSPA4L, HSPA5, HSPB8, HSPE1, HYOU1, ICMT, IDH1, IDI1, IGFBP2, IL1RN, IL32, INSIG1, ISG15, ITGAE, JMJD6, JPT1, KDELR2, KPNA2, KRT10, KRT5, LCP1, LMO4, LRRC59, LSM1, LSS,
MALT1, MAP2K1, MCM10, ME1, MELK, MFAP4, MICB, MLLT11, MRPL13, MRPL42, MSMO1, MYBL2, MYCBP, NAT1, NDUFA6, NDUFB3, NDUFS6, NHERF1, NME1, NSDHL, NSF, OIP5, P4HA1, P4HA2, PBK,
PCOLCE2, PCP4, PDIA3, PEA15, PELI1, PEX3, PFN2, PGAM1, PGC, PGK1, PHGDH, PIK3R3, PIR, PKM, PLOD2, PNP, POLE2, POP4, PPP1R3C, PRKAR2B, PRPS1, PSAT1, PSMA4, PSMB3, PSMB6,
PSMD1, PSMD12, PSMD14, PSMD2, PSPH, PVALB, PYCR1, QPRT, RAB5C, RAB5IF, RAD51C, RBX1, RDH11, RHOB, RIT1, RNF6, S100A2, S100A4, S100A8, S100A9, SAR1B, SC5D, SCARB1, SCD, SDC2,
SDF2L1, SEC13, SEC23A, SEC24D, SELENOT, SERP1, SESN1, SKP2, SLC2A6, SLC31A1, SLC33A1, SLC7A5, SLC7A8, SNRNP25, SNRPA1, SNRPG, SORD, SPTSSA, SQLE, SRPRB, SSR1, SSX2IP, TBC1D9, TDG, TF,
TFRC, TIGAR, TIMM17A, TK1, TMEM14A, TMEM45A, TMT1A, TOB1, TPM4, TRIP13, TSPAN13, TUBA4A, TUBB2A, TUBG1, UCHL3, VBP1, VLDLR, ZNF274
